Gene set: LJP006 HME1 3H-BMS-387032-10
Species: Homo sapiens
Database: Enrichr library LINCS L1000 Chem Pert
Set type: genes differentially expressed after treatment with a drug or compound
Resource: https://clue.io/

Up-regulated or higher (58):
- EIF5A (eukaryotic translation initiation factor 5A)
- CETN3 (centrin 3)
- SNX10 (sorting nexin 10)
- ADGRF5 (adhesion G protein-coupled receptor F5)
- ST6GAL1 (ST6 beta-galactoside alpha-2,6-sialyltransferase 1)
- KDM5A (lysine demethylase 5A)
- GNS (glucosamine (N-acetyl)-6-sulfatase)
- FGG (fibrinogen gamma chain)
- EMX2 (empty spiracles homeobox 2)
- GPRC5B (G protein-coupled receptor class C group 5 member B)
- GLG1 (golgi glycoprotein 1)
- CBS (cystathionine beta-synthase)
- SDC2 (syndecan 2)
- IDO1 (indoleamine 2,3-dioxygenase 1)
- RUBCNL (rubicon like autophagy enhancer)
- KRT18 (keratin 18)
- CTSH (cathepsin H)
- QPRT (quinolinate phosphoribosyltransferase)
- COMMD10 (COMM domain containing 10)
- QPCT (glutaminyl-peptide cyclotransferase)
- CDC42 (cell division cycle 42)
- EFNB3 (ephrin B3)
- PLEKHB1 (pleckstrin homology domain containing B1)
- PLBD1 (phospholipase B domain containing 1)
- TUBA1A (tubulin alpha 1a)
- MAGEA6 (MAGE family member A6)
- CHST1 (carbohydrate sulfotransferase 1)
- H4C3 (H4 clustered histone 3)
- NR2F2 (nuclear receptor subfamily 2 group F member 2)
- PROS1 (protein S)
- GUSBP3 (GUSB pseudogene 3)
- DIO2 (iodothyronine deiodinase 2)
- ANXA4 (annexin A4)
- MAGEA3 (MAGE family member A3)
- FKBP1B (FKBP prolyl isomerase 1B)
- PSPH (phosphoserine phosphatase)
- MECOM (MDS1 and EVI1 complex locus)
- ALDH1A2 (aldehyde dehydrogenase 1 family member A2)
- SERPING1 (serpin family G member 1)
- KRT23 (keratin 23)
- GPX3 (glutathione peroxidase 3)
- GPM6A (glycoprotein M6A)
- IFI6 (interferon alpha inducible protein 6)
- TPR (translocated promoter region, nuclear basket protein)
- TMBIM4 (transmembrane BAX inhibitor motif containing 4)
- RBP1 (retinol binding protein 1)
- GUCY1A1 (guanylate cyclase 1 soluble subunit alpha 1)
- EPCAM (epithelial cell adhesion molecule)
- CEACAM6 (CEA cell adhesion molecule 6)
- CFB (complement factor B)
- MMP7 (matrix metallopeptidase 7)
- HOXA10 (homeobox A10)
- GLT8D1 (glycosyltransferase 8 domain containing 1)
- G0S2 (G0/G1 switch 2)
- C1orf115 (chromosome 1 open reading frame 115)
- CETN2 (centrin 2)
- NMU (neuromedin U)
- RNF130 (ring finger protein 130)

Down-regulated or lower (119):
ABL1, ADM, ADO, ADRB2, AHNAK, AKAP12, ANGPTL4, BHLHE40, BMP2, CBLB, CCL20, CCN1, CCNF, CD24, CD44, CDC25A, CDCA4, CKS2, CLIP2, CREBBP, CXCL2, CXCL3, CXCL8, CYTH1, DDIT4,
DDX3Y, DLC1, DNAJB1, DST, DUSP1, DUSP14, DUSP4, DUSP5, DUSP6, EHD1, EIF5, ELL2, FASTKD5, FEZ1, FOSL1, FOXJ3, FOXO3, GADD45A, GADD45B, GCLM, GEM, HAS2, HIVEP2, HMGA2, HMOX1,
ICAM1, IER2, IER3, IL6, KLHL9, KRT14, LDLR, MAFF, MARCKS, MAT2A, MCL1, MICAL2, MTSS1, MYC, NELL2, NFKB1, NFKBIA, NOTCH2, NRIP1, PDGFA, PFKFB3, PHLDA1, PLAU, PTX3, RAB14,
RAE1, RCAN1, RELB, RGS1, RGS2, RHOB, RND3, RNMT, RORA, RRAS2, RYBP, SACS, SCGB2A2, SDC4, SERTAD2, SFRP1, SIK1, SLC20A1, SLC30A1, SLC5A3, SLC7A5, SMAD7, SNX11, SOX4, SPRY2,
SRGN, STC2, TACSTD2, TAGLN, TEX10, TFF1, TGFBR3, TGIF1, THBS1, TIPARP, TJP2, TNFAIP3, TNIP1, TXLNA, UGCG, VCAM1, XBP1, YTHDF1, ZFP36L2
